# MAPK1 (DataSet_03_156)

Organism: Homo sapiens
Source: KnockTF
Method: differential expression after knockdown or knockout of a transcription factor or cofactor; direction is not given

Most changed genes, in the source's order (500):
CPLX1, FGF13, NELL2, SCUBE2, CLIC3, H2BC4, NFKBIZ, PSENEN, IFI6, MAPK14, OSCP1, ASCL1, MALAT1, APOD, FOXA1, AGR3, CALCR, ANKRD36B, WASHC4, CHAC1, EGR2, PLEKHA7, KLK6, FAM3D, FOXI1,
ADCY8, TMEM192, RBMXL1, BLNK, FICD, TRIM16, P2RX5, H2AC17, RAI14, MID1IP1, TRIM23, SNAPC1, ATRX, KDM1B, SYBU, TMEM151A, TAF1D, NUMB, HAPLN1, TRIM35, LRP8, YPEL3, IFIT1, ABCG1, POLQ,
H2BC17, CMPK2, SLC7A11, TFF3, FOXA3, ENC1, P3H4, RBBP5, GLTPD2, PSAT1, KLK11, BIK, TRIB2, UBN1, ADAMTS1, ESF1, HMCN1, CNDP1, MAGEA10, NR1D2, KHDC1L, LAMB1, FHL1, PCK2, SASH1,
PUS7, PARP9, GCNT1, ZNF566, HPDL, H1-6, ARPC4, UGT2B15, LOC100133315, ELAPOR1, IGF1R, PRDX5, H3-3A, NDP, CXCR4, SLC39A7, ADGRF4, CYP11B2, DISP2, ZBTB41, STRADB, LAMC1, SGO2, PRDM12, TBX15,
RRS1, LOC339803, CRISPLD1, GEMIN5, DNAJB14, PARP12, PLEC, LMNB1, DNAJC3, NR4A2, TLR5, ERC2, TNNI2, CYP24A1, CTF1, PELP1, SNORA21, TUBB2A, TSPAN4, BBX, STC2, LYPD6B, GABBR2, SNPH, GUCY1B2,
MBOAT1, PTPRH, TPRA1, SECISBP2L, OSBPL7, IFT74, SDHAF4, OXCT1, TCF19, POLR1G, PRKAR2B, MAK16, ZNF785, BSG, RTN4RL1, TXNIP, SLITRK1, TMEM86B, TYROBP, JAKMIP3, SRRM2, HS3ST6, DONSON, SET, CLPTM1,
C9orf78, RLN2, HNRNPL, MAD2L2, MAP1S, SLC9A3, STT3A, BEND3, PLCD4, SPEF1, CCDC137, H4C8, GBF1, PEG3-AS1, KLHL13, SYP, ISL2, CDC6, TACR2, WNT2B, CRISP3, RASEF, ELOVL2, FAM193A, TGIF2,
MYO1A, PRPF38B, ANKRA2, FGD1, PAK6, NUS1, CITED4, MYO5C, SCAMP1, CAV1, HOXB2, NALF2, C1D, YTHDF1, WWP1, FUT1, BYSL, MACC1, FRK, NBEA, FBXL19, SMG6, PRSS16, C14orf132, PODXL2,
ORC1, SHANK1, RNF43, ID2, TINAGL1, ATAD3C, SPDYE2, MED1, SLC17A5, ACSL1, WSB1, PKD2, CEBPG, YARS1, CAB39L, SNRNP40, SNORA65, MIRLET7D, TMEM160, RAMP3, GABARAPL3, PIAS4, FHOD1, SLC35F2, PARM1,
SULF1, CPE, FOXC2, ALDH3A1, CS, BCAS1, MUCL1, FAIM, TNFRSF21, ENO2, IRF7, GAB2, OTX1, EIF5A, GSTT2, UBLCP1, AGR2, AGPAT2, PSKH1, UBE2S, VAV3, CFAP45, GNB2, NFXL1, SULT2B1,
JAKMIP1, PYDC1, USP18, DNAJB6, PPP4C, NANP, KRT16, BACE2, TUBB6, INTS6L, ITIH3, RPP25, ZNF185, PCDH8, PCP4, RPAP1, HECTD3, RSBN1, TAP1, PMM2, IL10RA, SCO1, ANKRD52, TCF15, P2RY6,
CCNJ, IPO4, PPP1R10, SPDYA, TEX44, BFAR, TMEM268, DNAJC17, IGSF5, DDX55, CELSR3, ADAM2, GPC2, TPK1, KCNE4, SLC68A1, ALDH2, ID1, AKR1C3, PPRC1, TRAF2, CYP1A1, SOX9, KRT33B, KCNH8,
CRELD1, CHCHD10, SCARNA15, SMAD7, GPR25, DDX60, SEPHS1, RIN1, BMS1, PLEKHH1, ARHGEF19, PKDCC, MYO16, PADI3, CBS, BNIP3L, TGM1, SLC7A5, NEBL, PGM2L1, TCEAL8, PLLP, CHST8, LIN7B, CCDC126,
VGF, UHMK1, ELAPOR2, ZNF556, SPRR1A, TCHH, CRYBB2, HSPB9, LYSMD2, IZUMO2, MUC1, FGF21, MAP7D1, ACSL5, ZNF438, VPS4A, RPPH1, SIX6, ASPM, DLST, CYP46A1, AMPD2, TMEM150C, FREM2, NPY1R,
HINT3, HERC2, MAP3K21, GPR20, MAPK7, MAGEA11, FZD7, GPRC6A, GDAP1, PPM1E, DPM2, MMEL1, DNAJC14, GPX3, SYT8, FOXD2, RABAC1, BIRC6, MARK2, CES4A, PNMA1, ST6GALNAC4, RASL10A, ABCA6, PLEKHN1,
SEMA5A, S100P, NFKBIE, IMPA2, L1CAM, MYH10, ABHD15, IGFALS, CHI3L2, PNOC, C9orf40, AP2S1, DARS2, PTCD2, COL23A1, FILIP1L, RBM39, MLXIPL, RBM28, SETBP1, UPP1, ZNF124, CLEC10A, SOX2, ACIN1,
POLK, PCDHB8, POP1, SHC4, NINJ2, ST6GALNAC2, LOC100132356, KLHL4, HIPK1, GYS1, HES4, SYTL1, MAP3K12, NFKB1, ADRA1B, H1-2, MCAT, PPIB, PCBP1, GPRC5D, DNAJB2, COL15A1, ACOT8, NTF3, FOXJ1,
CPEB4, KLHDC7B, BNIPL, PBK, FAM170A, LRRC18, LMTK3, KBTBD4, AUH, ZNF738, HGC6.3, KLHL15, LOC100288123, STARD7, HEATR4, BST2, DTX3L, LOC100190986, CEACAM5, SRSF6, ANKRD13D, RPS24, KLHL28, SIGMAR1, HIGD1B,
NDRG4, GLI4, CD1E, PLBD1, TARS1, SNAPC2, PHACTR2, LCLAT1, TNFRSF8, SECISBP2, FGF11, VLDLR, NEURL1B, SPATA2, IPO11, C6orf141, SMC3, H2BW2, ANXA3, HACE1, LMNB2, VPS13B, PDSS2, CCDC86, AOX1,
DNM1, GHR, LRRC8D, PLPP3, STK39, BRD2, INSIG2, PRDM1, RLBP1, ALDH6A1, COXFA4L3, SERHL2, OR51I1, FBXW9, GNE, KIRREL2, HCG4, PRAM1, HOXA1, TPD52L3, KRT24, USP43, SHISA2, NKX2-8, DYNC2LI1
